Organism: Homo sapiens
Source: Enrichr library LINCS L1000 Chem Pert
Set type: genes differentially expressed after treatment with a drug or compound
Resource: https://clue.io/

Up-regulated or higher (61):
EPB41L1, HBS1L, IMPG1, ANK2, DICER1, ZNF821, ZNF787, ZWINT, ZWILCH, ZXDC, COPZ2, NPHS2, KRT31, CD33, NSUN7, ALMS1, NPHS1, IL12A, CRLF1, MOG, ZNF79, FBXL6, C6orf47, ZNF10, HSPG2,
CALM1, PGAM1, ZYX, ITM2B, PRKX, ZSCAN12, GNAT1, ITGA4, ADCY9, CCR3, MTCL1, RPS6KB1, CA4, PPP2R5E, SERPINA6, ZNF335, ZXDB, COL19A1, CMPK1, HTR3A, H4C4, NPAS2, NSDHL, MELK, ZNHIT3,
HTR2C, SLC25A13, ARFGAP1, CYP2E1, PLPBP, ZNF91, KIF18B, MLEC, ZNF83, CPNE3, KERA

Down-regulated or lower (71):
ACSBG1, ACTN4, AGXT, AHNAK, AKAP13, ALDOA, ANKRD12, AP3D1, APOE, ARHGAP25, ARHGEF17, ARRB2, ASAP2, ASAP3, ATG3, ATOX1, ATP2B1, ATP2C1, ATP5PF, ATP6V1D, ATXN2L, B4GALT7, BLVRB, CACNB1, CALCB,
CASKIN2, CASP2, CCL17, CD47, CD7, CDC14B, CDC42SE1, CDK5RAP3, CETN2, CORIN, CREM, CSTF1, DKK3, DLX2, DNPH1, DPY19L2P2, EIF3M, ENPP1, EP300, ERLIN1, FLAD1, GAR1, GNA15, H2BC8, HADH,
HNRNPH2, HOXA11, IGFBP2, IL16, KCTD5, LDB3, MISP, MLX, NALF2, PDIA6, PHKG2, PNLIPRP2, PSMD9, RALGDS, RAP1GAP, RHEB, ST3GAL5, TIPARP, TMEM230, TSKU, WNT6

Set: CPC002 HA1E 6H-ly 303511-10.0
